Gene set: MCF7 SRT1720 HCL 10UM 24H
Species: Homo sapiens
Database: Enrichr library Sciplex Drug Perturbation Signatures 2025
Set type: genes differentially expressed after treatment with a drug or compound
Resource: https://jaspar.elixir.no/

Up-regulated or higher (498):
ABCA12, ABCA5, ABCC5, ABR, ACBD6, ACSL3, ACSS2, ACTG1, ACTN1, ADAMTS19, ADCK1, ADCY9, AFF4, AGPAT3, AK1, AKAP9, AKT1, ANKRD50, ANP32B, AOPEP, AP3D1, APPL2, ARF1, ARHGAP32, ARHGAP5,
ARLN, ARPP19, ATF5, ATMIN, ATP1B1, ATP5PB, ATP6V1G1, ATP9A, ATRX, ATXN7L3B, B2M, B3GALNT2, BAG3, BAZ1B, BBX, BCAP31, BCAS3, BCL2, BDP1, BMAL2, BPTF, BRAF, BRWD1, CALM1, CAMK1D,
CAMTA1, CAPNS1, CASK, CASP8AP2, CC2D1A, CCND1, CCT4, CD164, CD2AP, CD63, CDC42, CDKAL1, CDPF1, CEACAM6, CELF1, CEMIP2, CENPP, CEP112, CERCAM, CERS2, CFAP97D1, CHD4, CHD8, CIZ1, CKS2,
CLDN4, CLTB, CLTC, CMC2, COL12A1, COL4A5, COX6C, CREBBP, CRYBG1, CSDE1, CTNND2, CUTA, CXXC5, CYP1B1, DAAM1, DBI, DDX24, DDX5, DENND1A, DGKH, DHCR7, DHX30, DHX9, DIAPH2, DICER1,
DIP2A, DNAJC5, DPP7, DPYD, DSCAM, DST, DTNA, DYM, DYNC1H1, DYNLL2, EEF1A1, EEF1A2, EEF2, EEIG1, EEIG2, EIF2AK3, EIF4B, EIF4G2, EIF5, ELF2, ENO1, EP300, EPS15, EPS8, ERBB3,
ERBB4, ERC2, ETF1, EVL, EXOC6B, FASN, FDPS, FGF13, FKBP2, FKBP4, FLII, FLOT1, FOXJ3, FOXK2, FOXN3, FOXP1, FRMD5, FRYL, FTH1, FTL, FUT8, FXYD3, FYCO1, GAB2, GALE,
GALK2, GAN, GART, GDE1, GFM1, GNA11, GNA13, GNB5, GNS, GOLGA4, GOLGB1, GPATCH4, GPC6, GRB2, GREB1, GRN, GSE1, GSR, GSTM3, GXYLT1, H2AZ2, H3-3B, HDLBP, HEATR6, HELLS,
HIBADH, HLA-A, HMGCS1, HMGN1, HNRNPK, HS6ST3, HSP90AA1, HSP90AB1, HSPA8, IDI1, IER3, IER5L, IFIH1, IGF1R, ILF3, IMMP2L, INPP4B, INSIG1, IP6K2, IRF2BP2, IRS1, ITSN2, JMJD1C, JTB, KANTR,
KAZN, KDELR1, KIDINS220, KLHL22, KLHL36, KMT2A, KMT2C, KPNA6, KTN1, KYNU, LAPTM4B, LARP1, LARS2, LCOR, LDLR, LDLRAD4, LGALS12, LGALS3, LITAF, LLGL2, LMBR1, LOC112694756, LONRF2, LPIN1, LPP,
LRP10, LRP1B, LRPPRC, MALRD1, MAP3K3, MAPK3, MARK3, MAVS, MB21D2, MBOAT7, METRNL, METTL2A, MGMT, MKRN1, MLPH, MLXIP, MRPL13, MRPL37, MRPS15, MRTFA, MSMO1, MSRA, MTREX, MUSK, MVD,
MXD4, MYL12B, MYO5C, MYO9A, N4BP2, N4BP3, NACA, NALF1, NAV1, NAV3, NBEAL1, NBPF1, NCAM2, NCAPG2, NCOR2, NDUFB10, NDUFS6, NEBL, NEMF, NFATC2IP, NFE2L2, NHERF1, NHSL1, NIN, NKAIN1,
NKTR, NOTCH2, NPC2, NPM1, NPNT, NR2F2, NR3C1, NRAS, NRIP1, NRP1, NSMCE2, NUDT3, NUFIP2, NUP210, NUP214, OAZ1, OBSL1, OSGIN2, PABPC1, PALB2, PBX1, PCBP3, PCLO, PCSK6, PCYOX1,
PDE8A, PDGFB, PDIA3, PEBP1, PGR, PHACTR2, PHF20, PHF21A, PHIP, PHTF2, PIK3R1, PKN2, PLCH1, PNRC1, POGZ, POM121C, PPM1E, PPM1H, PPP1CB, PPP1R13B, PRDM4, PRDX1, PREX1, PRKRIP1, PRR14L,
PRRC2C, PRSS8, PSD3, PSMD4, PSMD6, PSPC1, PTBP1, PTBP2, PTK2, PTMA, PTPN1, PTPN12, PTPRK, PTTG1IP, QPRT, R3HCC1L, RAB14, RAB27B, RAB29, RAB3GAP1, RABGAP1, RABL6, RAD21, RALA, RAN,
RAPH1, RARS1, RASSF8, RBBP7, RBM33, RBMX, RBSN, RCAN2, RERE, RGS17, RIGI, RIPOR3, RNASE1, RNF149, RNF213, RNF43, ROBO1, ROCK2, RPL11, RPL12, RPL14, RPL21, RPL3, RPL35, RPL37,
RPL5, RPL6, RPLP0, RPS12, RPS8, RREB1, RRP1B, RSL1D1, RUNX1, RXRA, SAMD12, SCAF11, SCD, SEC16A, SECISBP2L, SELENOS, SERPINA2, SET, SETD1B, SETD2, SETD7, SFTPA2, SGCG, SH3BP5, SLC12A2,
SLC25A1, SLC38A1, SLC38A2, SLC39A6, SLC3A2, SLC4A2, SLC6A14, SLC7A2, SLC7A5, SLC9A7, SMAP1, SMC3, SMIM44, SMYD3, SND1, SNX27, SORCS1, SOX4, SPDEF, SPECC1, SPIDR, SPIRE1, SPRED2, SPTBN1, SQLE,
SQSTM1, SRBD1, SREBF2, SREK1, SRGAP1, SRPK2, SRRM1, SRRM2, SRSF10, SSH2, ST3GAL1, STARD13, STC2, SUCLG2, SVIL, SYNE2, TBC1D9B, TBL1X, TDRD1, TENM3, TFF1, TGOLN2, TIAM2, TJP2, TKT,
TM7SF2, TMBIM6, TMEM131, TMEM135, TMEM150C, TMEM184B, TMTC2, TNFRSF11B, TPD52, TPR, TPT1, TRAF3, TRIM25, TRIM37, TRIO, TRIQK, TRPS1, TTC3, TTC39A, TTC7B, TUG1, TXNRD1, UBE3C, UBE4B, UBL4A,
UBXN4, USP1, USP32, USP48, VEZF1, VPS13B, VPS13C, VPS45, WASF2, WASHC2A, WIPF1, WWP1, XRCC3, YWHAG, ZBTB38, ZFHX3, ZKSCAN1, ZMIZ1, ZMYND8, ZNF644, ZNF800, ZNF83, ZNF91

Down-regulated or lower (499):
ZDHHC24 METTL16 MIDEAS SEMA3C ITGAV TCF12 CDCA8 FBXO33 KIF2C RPS2 TBC1D5 BRCA1 RPRD2 DDX42 MPHOSPH9 DEGS2 MECOM GPHN CD9 TMEM164 TNRC18 PCDH7 CNOT6 SRP54 SETD5
NOS1AP PBX3 NOL10 AQR PPP2R5C APBB2 GPRC5A PRKCE FOXO3 PTPRF TRA2A PPP1R10 CELSR2 ELOF1 NFAT5 BMP7 RAPGEF1 EEF2K ZNF346 APLP2 PPDPF LDHA PPM1G SLC25A36 RANBP17
RHOBTB3 DENND4A TPM4 VTA1 APTX FGF12 TNRC6B RC3H1 ZNF718 KRT19 PRRC2B RB1CC1 ASCC1 CACNG4 CD44 MED12L CSPP1 SIL1 TPD52L1 TMPO PCED1B NXNL2 ECE1 RUVBL2 GNA14
TENT2 MINK1 SIDT1 RPN1 XPO4 PMEPA1 PGCKA1 RACGAP1 TOP2B WDR89 ADGRL1 ASCC2 TBCK PAPSS2 XRN2 ATP2C2 PPP6R2 MTOR CLASP1 ARFGEF1 ZNF148 PPP2R5E PUM2 ENOSF1 VMP1
FKBP3 CNKSR3 TOM1L2 JARID2 IFITM3 USP25 AKAP1 DIP2B CSTPP1 MAN2C1 KIAA1958 RAB22A ATP8A2 ESRP1 FRAS1 NDUFA13 RERG BIRC6 EXOC6 ZNRF1 MZT2B AP2B1 RPS29 PGK1 ADPGK
WWOX XPOT FAM120B MTERF4 RAMP3 EIF4E PDXK PTPRS SLC25A2 RPL39 RPS3 DARS1 UBAC1 TUBA1C NSD2 SMC4 GDI2 MSL2 HACD2 MYO1E STRBP SFPQ TNPO1 PRKCI ABL1
MAST4 NRBP1 LNPEP SLC24A3 ZNF791 UGCG PRR11 CARMIL1 S100A10 PPP1R12A THADA ZFAND3 MTMR14 AKAP8L BOD1L1 BTBD9 TNPO2 RPL31 LY6E GPATCH8 LPCAT1 ANKRD13C DNAJB6 TANC2 WASL
TYW1 RACK1 HIPK2 THSD4 GREB1L RPLP1 LGALS3BP CBL PPP1R21 PACS1 MBNL1 WDR33 YTHDC1 SPOPL ELK4 CEP170 SZRD1 ANKMY1 ARID2 CACNA1C HMCN1 CDC42BPA UBR2 RNASEH1 PTPN3
KANSL1 FLNA KLHDC10 OGA SUPT20H TSG101 NMNAT1 IL10RB BRIP1 CTSD RBM26 PIEZO1 THBS1 SMG6 PPM1D TAF3 WDPCP UACA DMXL2 RBM47 PHYKPL GTF3C2 SNX29 GLI3 EEF1B2
YDJC PKIB RHBDD2 CLCN3 TRIM24 DEPDC1B APOD UBC EPC2 SCAP PLXDC2 RAD51B CPA6 POLA1 STAU1 WWC3 MTDH NCKAP5 RPS14 TNPO3 CLPTM1 PERP CNOT2 TMEM64 MAP3K7
GALC COPE PPIB WDR59 TAF15 SPC24 PAWR CDK19 ARL5B FBXL17 ERN1 DDHD1 GPSM2 KDM7A XBP1 RRBP1 TMCC1 RPS9 KIAA1671 DLC1 BAZ2A LRRFIP2 MACF1 NELFCD ZNF638
THRB RILPL1 GRID1 PPP3CA SCCPDH CADM1 PTPRG EIF3I ELAPOR1 PLCB1 DNA2 NAP1L1 SPTAN1 RPS10 EPCAM SCYL1 SCUBE2 CTTN ZNF609 ACBD3 TBC1D9 PIP5K1A APPBP2 SLCO3A1 HM13
PDS5A CENPF RNF150 UBB CD58 MRPS21 RPL30 SERPINA3 CCSER1 SYTL2 BRCC3 AHNAK ARL15 GABPB1 SHTN1 CLIC1 SMAD3 RPS15 D2HGDH SRSF4 LRPAP1 RNF216 KRT8 DLG1 UBE2E2
GFRA1 TBL1XR1 TMX1 GAPDH LUC7L ZNF277 AGAP1 TIAM1 IPO9 MBD5 DOCK7 FZR1 TRMT2B LRBA POLE ZNF106 DOCK1 LPGAT1 COMMD10 ATAD2 SNX6 NAV2 RBM39 PHC3 SLC1A5
RTN4RL1 SPICE1 SMURF1 ARHGAP24 PPP6R3 CSE1L ASPM EPHA4 ABHD2 AKAP10 LASP1 RBM4 NUDCD1 ARPC2 UNK PAFAH1B1 NCOA1 RPS27 CYB5B PTPRA LCORL IQGAP1 SLC44A2 GLG1 WRN
LSM14A NECTIN2 EMP2 FAU RPL28 PTEN ARB2A STK24 WDR20 GNAQ PPP1R13L PCLAF MTHFD1L MDM2 ATRN RPRD1A GNGT1 MROH1 MINDY2 CADPS2 SINHCAF CALCR TUBD1 RFWD3 NCOA3
RPS19 PEAK1 RAB6A CPSF7 SMARCA4 AGO3 TCF7L2 ZZZ3 MAPKAP1 RABEP1 ATP8B1 POLE2 TXN2 TTLL10 SEMA3B MEIS2 CANX PYGB IGFBP5 SLC20A2 GPD1L PKP4 ADCY1 TAMM41 SEC62
ASCC3 PRKDC PI4KA NUCKS1 AGR2 ZSWIM5 HS3ST3A1 EIF2S1 SKA2 PUS7 MKI67 PDCD4 HIF1A HNRNPA2B1 CPSF6 CTCF LYPLA1 PTCD3 TPX2 EDF1 FANCI ISG15 GOLGA2 ACTN4 IFI6
TUBA1B YME1L1 MARK2 ADGRG6 PARD6B BUB1 RC3H2 RPS5 HDAC8 HUWE1 SMIM14 SLC12A9 UBA2 RALGDS CHURC1 POTEF NUP107 SPTLC2 SPTSSB BCL2L11 ATP2A2 AKAP13 PIK3CB CD81 BLTP2
SULF2 STRN3 GATAD2A BSG SBNO1 MUC16 LMX1B SCD5 BST2 STAT3 TRPM7 MYO1B EVPL SPATA13 CAMKMT PKM FLNB RPS27A KATNBL1 GRHL2 PPP1R12B B4GALT1 PIGN PCBD2
